# CPC006 A375 24H-trifluoperazine dihydrochloride-10.0

Organism: Homo sapiens
Source: Enrichr library LINCS L1000 Chem Pert
Set type: genes differentially expressed after treatment with a drug or compound
Resource: https://clue.io/

Up-regulated or higher (116):
- AASS (aminoadipate-semialdehyde synthase)
- ABI2 (abl interactor 2)
- ABL1 (ABL proto-oncogene 1, non-receptor tyrosine kinase)
- ABR (ABR activator of RhoGEF and GTPase)
- ACD (ACD shelterin complex subunit and telomerase recruitment factor)
- AGER (advanced glycosylation end-product specific receptor)
- ALPK1 (alpha kinase 1)
- ANP32E (acidic nuclear phosphoprotein 32 family member E)
- APOE (apolipoprotein E)
- ARHGAP28 (Rho GTPase activating protein 28)
- ARID4B (AT-rich interaction domain 4B)
- ATP11B (ATPase phospholipid transporting 11B (putative))
- ATP1B1 (ATPase Na+/K+ transporting subunit beta 1)
- CA12 (carbonic anhydrase 12)
- CACNA1D (calcium voltage-gated channel subunit alpha1 D)
- CACYBP (calcyclin binding protein)
- CBFA2T2 (CBFA2/RUNX1 partner transcriptional co-repressor 2)
- CCDC144A (coiled-coil domain containing 144A)
- CCDC30 (coiled-coil domain containing 30)
- CCL8 (C-C motif chemokine ligand 8)
- CDC20 (cell division cycle 20)
- CDH3 (cadherin 3)
- CDK2 (cyclin dependent kinase 2)
- CDK2AP1 (cyclin dependent kinase 2 associated protein 1)
- CDS2 (CDP-diacylglycerol synthase 2)
- CFAP45 (cilia and flagella associated protein 45)
- CHAC1 (ChaC glutathione specific gamma-glutamylcyclotransferase 1)
- CHRDL1 (chordin like 1)
- CHRND (cholinergic receptor nicotinic delta subunit)
- CIAPIN1 (cytokine induced apoptosis inhibitor 1)
- CIZ1 (CDKN1A interacting zinc finger protein 1)
- CLPX (caseinolytic mitochondrial matrix peptidase chaperone subunit X)
- CLTA (clathrin light chain A)
- COX7A2L (cytochrome c oxidase subunit 7A2 like)
- CR2 (complement C3d receptor 2)
- CXCL11 (C-X-C motif chemokine ligand 11)
- CYP2E1 (cytochrome P450 family 2 subfamily E member 1)
- DBH (dopamine beta-hydroxylase)
- DBI (diazepam binding inhibitor, acyl-CoA binding protein)
- DCPH1 (damage control phosphatase 1)
- DDX4 (DEAD-box helicase 4)
- DEFB1 (defensin beta 1)
- DLGAP1 (DLG associated protein 1)
- DLGAP4 (DLG associated protein 4)
- DNAJC9 (DnaJ heat shock protein family (Hsp40) member C9)
- DNM1L (dynamin 1L)
- DSTNP2 (DSTN pseudogene 2)
- EN2 (engrailed homeobox 2)
- EP400 (E1A binding protein p400)
- EPPK1 (epiplakin 1)
- EPRS1 (glutamyl-prolyl-tRNA synthetase 1)
- FERMT2 (FERM domain containing kindlin 2)
- FOXM1 (forkhead box M1)
- FSD1 (fibronectin type III and SPRY domain containing 1)
- GCLC (glutamate-cysteine ligase catalytic subunit)
- GHR (growth hormone receptor)
- GMNN (geminin DNA replication inhibitor)
- GNB5 (G protein subunit beta 5)
- GNG5 (G protein subunit gamma 5)
- GNL3L (G protein nucleolar 3 like)
- GPR12 (G protein-coupled receptor 12)
- GTF3C2 (general transcription factor IIIC subunit 2)
- HBS1L (HBS1 like translational GTPase)
- HERC5 (HECT and RLD domain containing E3 ubiquitin protein ligase 5)
- HK2 (hexokinase 2)
- HUS1 (HUS1 checkpoint clamp component)
- IFT122 (intraflagellar transport 122)
- IGF1R (insulin like growth factor 1 receptor)
- IL20RA (interleukin 20 receptor subunit alpha)
- IL22RA1 (interleukin 22 receptor subunit alpha 1)
- ITGB1BP1 (integrin subunit beta 1 binding protein 1)
- KCND3 (potassium voltage-gated channel subfamily D member 3)
- KCNJ5 (potassium inwardly rectifying channel subfamily J member 5)
- KCNMA1 (potassium calcium-activated channel subfamily M alpha 1)
- KDM3A (lysine demethylase 3A)
- KLHDC8A (kelch domain containing 8A)
- KLHL27 (kelch like family member 27)
- KRT31 (keratin 31)
- MARS1 (methionyl-tRNA synthetase 1)
- MLEC (malectin)
- MPP3 (MAGUK p55 scaffold protein 3)
- MSH6 (mutS homolog 6)
- NABP1 (nucleic acid binding protein 1)
- NAXD (NAD(P)HX dehydratase)
- NOTCH1 (notch receptor 1)
- NPM1 (nucleophosmin 1)
- NPRL3 (NPR3 like, GATOR1 complex subunit)
- NR3C1 (nuclear receptor subfamily 3 group C member 1)
- PCBD1 (pterin-4 alpha-carbinolamine dehydratase 1)
- PDE4DIP (phosphodiesterase 4D interacting protein)
- PDE6G (phosphodiesterase 6G)
- PDGFRA (platelet derived growth factor receptor alpha)
- PLPP3 (phospholipid phosphatase 3)
- PPFIBP2 (PPFIB scaffold protein 2)
- PPIA (peptidylprolyl isomerase A)
- PRPF18 (pre-mRNA processing factor 18)
- PTN (pleiotrophin)
- RBKS (ribokinase)
- RELB (RELB proto-oncogene, NF-kB subunit)
- RTN3 (reticulon 3)
- SOS2 (SOS Ras/Rho guanine nucleotide exchange factor 2)
- SPP1 (secreted phosphoprotein 1)
- TADA3 (transcriptional adaptor 3)
- TALDO1 (transaldolase 1)
- TANC2 (tetratricopeptide repeat, ankyrin repeat and coiled-coil containing 2)
- TAPBPL (TAP binding protein like)
- TDRD3 (tudor domain containing 3)
- TENT4A (terminal nucleotidyltransferase 4A)
- TGFBR2 (transforming growth factor beta receptor 2)
- TIMP3 (TIMP metallopeptidase inhibitor 3)
- TNFRSF9 (TNF receptor superfamily member 9)
- TRIM2 (tripartite motif containing 2)
- ULK2 (unc-51 like autophagy activating kinase 2)
- YME1L1 (YME1 like 1 ATPase)
- ZNF329 (zinc finger protein 329)
- ZNF493 (zinc finger protein 493)

Down-regulated or lower (50):
- ABCD1 (ATP binding cassette subfamily D member 1)
- ABHD5 (abhydrolase domain containing 5, lysophosphatidic acid acyltransferase)
- ADCY2 (adenylate cyclase 2)
- AHNAK (AHNAK nucleoprotein)
- ANO10 (anoctamin 10)
- AOAH (acyloxyacyl hydrolase)
- ARFIP1 (ARF interacting protein 1)
- ARHGAP35 (Rho GTPase activating protein 35)
- ARL4C (ARF like GTPase 4C)
- ASMT (acetylserotonin O-methyltransferase)
- ATP6V1D (ATPase H+ transporting V1 subunit D)
- BABAM2 (BRISC and BRCA1 A complex member 2)
- CDH18 (cadherin 18)
- CEBPE (CCAAT enhancer binding protein epsilon)
- CENPS (centromere protein S)
- CETP (cholesteryl ester transfer protein)
- CIB2 (calcium and integrin binding family member 2)
- COL4A6 (collagen type IV alpha 6 chain)
- COL8A1 (collagen type VIII alpha 1 chain)
- CROCC (ciliary rootlet coiled-coil, rootletin)
- CYP2A6 (cytochrome P450 family 2 subfamily A member 6)
- DAXX (death domain associated protein)
- DEPDC5 (DEP domain containing 5, GATOR1 subcomplex subunit)
- DHRS2 (dehydrogenase/reductase 2)
- DNAJC28 (DnaJ heat shock protein family (Hsp40) member C28)
- DRAP1 (DR1 associated protein 1)
- EED (embryonic ectoderm development)
- EGFR (epidermal growth factor receptor)
- FBP2 (fructose-bisphosphatase 2)
- FERMT2 (FERM domain containing kindlin 2)
- GATA3 (GATA binding protein 3)
- GIP (gastric inhibitory polypeptide)
- GM2A (ganglioside GM2 activator)
- GTPBP4 (GTP binding protein 4)
- HMG20B (high mobility group 20B)
- IL1B (interleukin 1 beta)
- KIFBP (kinesin family binding protein)
- NOP14-AS1 (NOP14 antisense RNA 1)
- NOSIP (nitric oxide synthase interacting protein)
- PLSCR1 (phospholipid scramblase 1)
- PPP2R5D (protein phosphatase 2 regulatory subunit B'delta)
- PTK2B (protein tyrosine kinase 2 beta)
- PVRIG (PVR related immunoglobulin domain containing)
- TERF2IP (TERF2 interacting protein)
- TOP2A (DNA topoisomerase II alpha)
- YJU2 (YJU2 splicing factor homolog)
- ZNF783 (zinc finger protein 783)
- ZNF79 (zinc finger protein 79)
- ZNHIT2 (zinc finger HIT-type containing 2)
- ZNHIT6 (zinc finger HIT-type containing 6)
